Gene list: BE-41-UE67_10uM
Species: Homo sapiens
Database: Harmonizome dataset NIBR DRUG-seq U2OS MoA Box Gene Expression Profiles
Description: Dose=10uM, Piericidin A, Electron transport chain inhibitor;NADH oxidase inhibitors targeting NDUFAB1, NDUFS1, NDUFV1 (Novartis, 6437838)
Link: https://pubchem.ncbi.nlm.nih.gov/compound/6437838
Set type: drug perturbation
Association: gene-drug perturbation associations by differential expression of gene following drug perturbation
Measurement: gene expression by RNA-seq

Increased expression (3):
ID3, RPS5, MT2A

Decreased expression (2):
JPT1 SDF2L1
